Set: BRD-M86331534_BJM-ctd2-9_RMUGS_6.0_h_10.0_um
Species: Homo sapiens
Database: Harmonizome dataset LINCS L1000 CMAP Signatures of Differentially Expressed Genes for Small Molecules
Set type: small molecule perturbation
Association: gene-small molecule associations by differential expression of gene following small molecule perturbation
Measurement: gene expression by L1000 assay

Increased expression (120):
- 1060P11.3
- ABCG2 (ATP binding cassette subfamily G member 2 (JR blood group))
- AKIRIN1 (akirin 1)
- ALDH1A3 (aldehyde dehydrogenase 1 family member A3)
- ANPEP (alanyl aminopeptidase, membrane)
- AREG (amphiregulin)
- ASNS (asparagine synthetase (glutamine-hydrolyzing))
- ATF3 (activating transcription factor 3)
- ATP1B1 (ATPase Na+/K+ transporting subunit beta 1)
- BAG3 (BAG cochaperone 3)
- BAMBI (BMP and activin membrane bound inhibitor)
- BMP2 (bone morphogenetic protein 2)
- BRD2 (bromodomain containing 2)
- BTG3 (BTG anti-proliferation factor 3)
- C3orf52 (chromosome 3 open reading frame 52)
- CBR3 (carbonyl reductase 3)
- CCL2 (C-C motif chemokine ligand 2)
- CCN1 (cellular communication network factor 1)
- CDKN1A (cyclin dependent kinase inhibitor 1A)
- CEBPA (CCAAT enhancer binding protein alpha)
- CEBPD (CCAAT enhancer binding protein delta)
- CEBPG (CCAAT enhancer binding protein gamma)
- CHAC1 (ChaC glutathione specific gamma-glutamylcyclotransferase 1)
- CHI3L1 (chitinase 3 like 1)
- CITED2 (Cbp/p300 interacting transactivator with ED-rich tail 2)
- CLEC11A (C-type lectin domain containing 11A)
- CNPY3 (canopy FGF signaling regulator 3)
- CTH (cystathionine gamma-lyase)
- CXCL1 (C-X-C motif chemokine ligand 1)
- CXCL2 (C-X-C motif chemokine ligand 2)
- CXCL3 (C-X-C motif chemokine ligand 3)
- CXCL8 (C-X-C motif chemokine ligand 8)
- CYP1B1 (cytochrome P450 family 1 subfamily B member 1)
- DDIT3 (DNA damage inducible transcript 3)
- DDIT4 (DNA damage inducible transcript 4)
- DKK1 (dickkopf Wnt signaling pathway inhibitor 1)
- DLC1 (DLC1 Rho GTPase activating protein)
- DNAJB9 (DnaJ heat shock protein family (Hsp40) member B9)
- DPY19L1 (dpy-19 like C-mannosyltransferase 1)
- DUSP1 (dual specificity phosphatase 1)
- DUSP10 (dual specificity phosphatase 10)
- DUSP2 (dual specificity phosphatase 2)
- DUSP3 (dual specificity phosphatase 3)
- DUSP5 (dual specificity phosphatase 5)
- EFNB2 (ephrin B2)
- EGR2 (early growth response 2)
- EGR3 (early growth response 3)
- EZR (ezrin)
- F3 (coagulation factor III, tissue factor)
- FOSB (FosB proto-oncogene, AP-1 transcription factor subunit)
- FOSL1 (FOS like 1, AP-1 transcription factor subunit)
- FTH1 (ferritin heavy chain 1)
- GADD45A (growth arrest and DNA damage inducible alpha)
- GCH1 (GTP cyclohydrolase 1)
- GEM (GTP binding protein overexpressed in skeletal muscle)
- GLDC (glycine decarboxylase)
- GRAMD2B (GRAM domain containing 2B)
- HBEGF (heparin binding EGF like growth factor)
- HDAC9 (histone deacetylase 9)
- ICAM1 (intercellular adhesion molecule 1)
- IFITM1 (interferon induced transmembrane protein 1)
- IFRD1 (interferon related developmental regulator 1)
- IL6 (interleukin 6)
- JUN (Jun proto-oncogene, AP-1 transcription factor subunit)
- JUNB (JunB proto-oncogene, AP-1 transcription factor subunit)
- KCTD5 (potassium channel tetramerization domain containing 5)
- KLF4 (KLF transcription factor 4)
- KLF6 (KLF transcription factor 6)
- KRT18 (keratin 18)
- LDLR (low density lipoprotein receptor)
- MAFF (MAF bZIP transcription factor F)
- MAP1LC3B (microtubule associated protein 1 light chain 3 beta)
- MAP2K3 (mitogen-activated protein kinase kinase 3)
- MARS1 (methionyl-tRNA synthetase 1)
- MCL1 (MCL1 apoptosis regulator, BCL2 family member)
- MIR22HG (MIR22 host gene)
- MS4A3 (membrane spanning 4-domains A3)
- MYC (MYC proto-oncogene, bHLH transcription factor)
- NAV3 (neuron navigator 3)
- NFKBIA (NFKB inhibitor alpha)
- NIBAN1 (niban apoptosis regulator 1)
- NOSIP (nitric oxide synthase interacting protein)
- NR4A1 (nuclear receptor subfamily 4 group A member 1)
- NR4A2 (nuclear receptor subfamily 4 group A member 2)
- NR4A3 (nuclear receptor subfamily 4 group A member 3)
- OAT (ornithine aminotransferase)
- OXTR (oxytocin receptor)
- PCK2 (phosphoenolpyruvate carboxykinase 2, mitochondrial)
- PHLDA1 (pleckstrin homology like domain family A member 1)
- PHLDA2 (pleckstrin homology like domain family A member 2)
- PIH1D1 (PIH1 domain containing 1)
- PLAT (plasminogen activator, tissue type)
- PLAU (plasminogen activator, urokinase)
- PLAUR (plasminogen activator, urokinase receptor)
- PMAIP1 (phorbol-12-myristate-13-acetate-induced protein 1)
- PPP1R15A (protein phosphatase 1 regulatory subunit 15A)
- PRNP (prion protein (Kanno blood group))
- PTGS2 (prostaglandin-endoperoxide synthase 2)
- PTX3 (pentraxin 3)
- RCAN1 (regulator of calcineurin 1)
- RELB (RELB proto-oncogene, NF-kB subunit)
- RGS2 (regulator of G protein signaling 2)
- RNASE2 (ribonuclease A family member 2)
- RSL24D1 (ribosomal L24 domain containing 1)
- SFN (stratifin)
- SGK1 (serum/glucocorticoid regulated kinase 1)
- SIK1 (salt inducible kinase 1)
- SLC2A3 (solute carrier family 2 member 3)
- TCIM (transcriptional and immune response regulator)
- TIPARP (TCDD inducible poly(ADP-ribose) polymerase)
- TNFAIP2 (TNF alpha induced protein 2)
- TNFAIP3 (TNF alpha induced protein 3)
- TNFRSF10B (TNF receptor superfamily member 10b)
- TOB1 (transducer of ERBB2, 1)
- TUBB2A (tubulin beta 2A class IIa)
- TUFT1 (tuftelin 1)
- UGCG (UDP-glucose ceramide glucosyltransferase)
- YRDC (yrdC N6-threonylcarbamoyltransferase domain containing)
- ZC3H12A (zinc finger CCCH-type containing 12A)
- ZFP36 (ZFP36 zinc finger CCCH-type)

Decreased expression (57):
- AKR1C1 (aldo-keto reductase family 1 member C1)
- AKR1C2 (aldo-keto reductase family 1 member C2)
- AKR1C3 (aldo-keto reductase family 1 member C3)
- ARHGDIB (Rho GDP dissociation inhibitor beta)
- ASPM (assembly factor for spindle microtubules)
- CBLB (Cbl proto-oncogene B)
- CCNA2 (cyclin A2)
- CD93 (CD93 molecule)
- CDKN1B (cyclin dependent kinase inhibitor 1B)
- CLEC2B (C-type lectin domain family 2 member B)
- CORO1A (coronin 1A)
- CP (ceruloplasmin)
- CRIP1 (cysteine rich protein 1)
- CRYBG1 (crystallin beta-gamma domain containing 1)
- CXCL13 (C-X-C motif chemokine ligand 13)
- CXCL9 (C-X-C motif chemokine ligand 9)
- CYTH1 (cytohesin 1)
- DENND1B (DENN domain containing 1B)
- DERA (deoxyribose-phosphate aldolase)
- DPYSL3 (dihydropyrimidinase like 3)
- ECHDC3 (enoyl-CoA hydratase domain containing 3)
- FBN1 (fibrillin 1)
- FN1 (fibronectin 1)
- FXYD3 (FXYD domain containing ion transport regulator 3)
- GJA1 (gap junction protein alpha 1)
- HMGA2 (high mobility group AT-hook 2)
- HNMT (histamine N-methyltransferase)
- IGHM (immunoglobulin heavy constant mu)
- IGKC (immunoglobulin kappa constant)
- IGL (immunoglobulin lambda locus)
- INPP5D (inositol polyphosphate-5-phosphatase D)
- JCHAIN (joining chain of multimeric IgA and IgM)
- KCTD12 (potassium channel tetramerization domain containing 12)
- KIAA0485
- KIF14 (kinesin family member 14)
- LAPTM5 (lysosomal protein transmembrane 5)
- LMO3 (LIM domain only 3)
- LPAR6 (lysophosphatidic acid receptor 6)
- PACSIN2 (protein kinase C and casein kinase substrate in neurons 2)
- PALMD (palmdelphin)
- PBK (PDZ binding kinase)
- PLA2G4A (phospholipase A2 group IVA)
- PLEKHA5 (pleckstrin homology domain containing A5)
- PLK1 (polo like kinase 1)
- PLN (phospholamban)
- PTGER2 (prostaglandin E receptor 2)
- QPRT (quinolinate phosphoribosyltransferase)
- RIN2 (Ras and Rab interactor 2)
- SAMSN1 (SAM domain, SH3 domain and nuclear localization signals 1)
- SLC5A3 (solute carrier family 5 member 3)
- SORL1 (sortilin related receptor 1)
- ST6GAL1 (ST6 beta-galactoside alpha-2,6-sialyltransferase 1)
- TM4SF1 (transmembrane 4 L six family member 1)
- TOP2A (DNA topoisomerase II alpha)
- TRIL (TLR4 interactor with leucine rich repeats)
- VAV3 (vav guanine nucleotide exchange factor 3)
- ZNF395 (zinc finger protein 395)
